Gene list: AZD-7648_AN3 CA
Species: Homo sapiens
Database: Harmonizome dataset Tahoe Therapeutics Tahoe 100M Perturbation Atlas
Description: AZD-7648 perturbation in AN3 CA cell line (Tahoe Therapeutics)
Set type: drug perturbation
Association: gene-drug perturbation associations by differential expression of gene following drug perturbation
Measurement: gene expression by RNA-seq

Increased expression (100):
HSP90AB1, MEST, MGP, VEGFA, VIM, BNIP3, MYOF, EIF3A, SCD, TEAD1, HSP90AA1, FNIP1, RPS6, IER3, ZFP36L1, NPM1, SLC2A3, APLP2, ZMIZ1, RPS3, GBE1, EIF4G2, BRD2, DDIT4, HNRNPA2B1,
HSPA8, ANO6, TSHZ2, EEF1G, PDK4, HIVEP2, EGR1, LDHA, EZR, TRIO, ENO1, ANKRD12, FRMD6, RPS2, SFTPA2, FLNB, SRRM2, INTS6, DNAJC5, POTEF, SMARCA5, NFAT5, ZNF516, EEF1A1, SIK3,
TNIP1, ADM, HNRNPU, SET, ATP6V1C1, HNRNPA1, CTBP2, BNIP3L, KIDINS220, AFF4, PAPOLA, RPL14, NDRG1, AHNAK, ARRDC3, SPAG9, SNX14, PPP1R15A, IGF2, ITGB1, SLC6A8, PCBP2, EZH2, DSCAM, PRRC2C,
HSPA9, RPL7, RPL3, HNRNPK, SERPINE1, SERTAD2, GOLGA4, LOC102724023, P4HA1, MXI1, ACTG1, CREBRF, SAMD4A, USP28, RPS8, KMT2E, CRIM1, RCOR1, HSPA4, IPO7, RPL18, RPS12, JUN, PHF3, SQSTM1

Decreased expression (100):
MEOX2, TPK1, DLG1, CADM2, APBB2, SEPTIN11, COL1A2, IMMP2L, PDGFC, PDE4D, FUT8, KLHDC10, HSP90B1, RPS24, B3GALT1, RNF130, MIS18BP1, NFIA, FBXL7, ARL6IP1, RANBP17, KAZN, PRKG1, HDAC8, SMC4,
RFX7, GAPDH, NIPBL, MKLN1, RHEB, FAF1, ARL15, PABPC1, ZFAND3, RPLP0, SSBP2, FCHSD2, DIAPH3, KIF20B, PTK2, KHDRBS1, HIF1A, CENPE, VDAC1, VCL, RAD21, FBXL17, MATR3, PARD3, SEC31A,
DEK, NFATC3, ITGAV, QKI, MTHFD1L, ZEB1, PRKN, MARCHF6, R3HDM1, TOP2A, SCLT1, DEPDC1B, TMSB10, LYPD6, WDR70, ACACA, MON2, STRN3, CLASP2, UBE2G1, RNF216, TENT2, ZBTB35, TM9SF3, SLC25A36,
ARID2, USP3, CHD6, OSBPL10, NT5C2, AK1, KPNB1, PHF14, WTAP, SMCHD1, SHROOM3, COTL1, HNRNPD, MAP4K5, SH3RF1, MTAP, BMPR2, KIF18A, FBXW11, PELI1, MMS22L, YTHDC2, ATAD2B, MKI67, LARP1
